Gene set: Oxalomalic-Acid
Species: Homo sapiens
Database: Enrichr library LINCS L1000 Chem Pert Consensus Sigs
Set type: genes differentially expressed after treatment with a drug or compound
Resource: https://maayanlab.cloud/sigcom-lincs/#/Download

Up-regulated or higher (241):
ABHD10, ACAP2, ACP5, ACTA2, ADCY9, AHNAK, AK5, ALDH1A1, ANPEP, ANXA2, APBB2, ARHGEF3, AUTS2, AZGP1, BANK1, BID, CA2, CADPS2, CALCRL, CAPN2, CAPNS1, CASP10, CCDC86, CCDC92, CCL2,
CCL8, CCNA2, CCR7, CD1B, CD1C, CD1E, CD200, CD38, CD40, CD52, CD99, CDC20, CDS1, CEP68, CFD, CHI3L1, CHST2, CLCA2, CLDN8, CLEC11A, CLIC3, COL1A2, COL5A2, COLEC12, COX7A1,
CPA3, CRLF3, CRYBG1, CST3, CXCL12, CXCL13, CYB5R2, CYP1B1, DAXX, DIXDC1, DLK1, DNAJA3, DPYD, DPYSL2, DSTN, DUSP11, DUSP5, EEF1A2, EFEMP1, EFHD1, EIF4A1, EIF5A, EMP3, ENC1, ENPP2,
ERLIN1, EXT1, F13A1, FABP6, FAM20B, FBP1, FGFR2, FGL2, FKBP11, FKBP1B, G6PD, GABRP, GATAD2A, GIMAP4, GNAQ, GNB1, GNS, GPRC5A, GREB1, GSTM3, HBD, HIC2, HMGA1, HNRNPA0, HOPX,
HOXC6, IFI30, IGFBP2, IGFBP4, IGFBP5, IL7R, ITGA4, ITGBL1, JADE3, JCHAIN, KDM1A, KLHL9, KRT15, KRT19, LBP, LDB2, LGALS1, LGALS2, LMNB1, LMO2, LRRC41, LY75, LYZ, MAGEB2, MALL,
MARCKSL1, MARCO, MDFIC, MEF2C, MEX3D, MGP, MMP12, MMP7, MSANTD2, MTCL1, MYB, MYBL1, NDN, NELL2, NFE2L3, NID1, NMT2, NOP10, NPTX2, NR2F6, NRGN, NUSAP1, PAPSS1, PAPSS2, PCBP1,
PDAP1, PDGFRA, PDIA3, PDLIM3, PDP1, PGC, PGD, PID1, PIP, PLAC8, PLBD1, PLK1, PLPP3, PLXND1, PNKP, POSTN, PPDPF, PPP2R3C, PRDX2, PRKAR2B, PRMT1, PROM1, PRPF19, PRSS3, PRSS8,
PTGER3, PTGIS, PTX3, R3HDM2, RAB25, RAB8A, RAD23B, RASGRP1, RFC3, RHCG, RNH1, RRM2, RUFY3, S100A10, SAMHD1, SCGB2A2, SEMA4A, SEPHS1, SERPINA5, SERPINB9, SERPINE2, SERPING1, SFRP1, SIAH2, SIDT2,
SLC24A3, SLC26A3, SLC5A6, SOCS1, SORBS2, SOX9, SP3, STAR, STC1, SYT1, TBC1D1, TBC1D9, TFAP2C, TGFB1, TGM2, TIMP1, TMEM123, TMEM131L, TMEM158, TMEM164, TMPO, TMSB15A, TMX4, TRIB2, TRIM28,
TRPV2, TSPAN5, TUBB2A, TUBB6, UBE2I, UBE2S, USP13, VAPA, WDR82, WIF1, WNT5A, ZBTB18, ZEB1, ZFP36L2, ZNF318, ZNF586

Down-regulated or lower (248):
AAMDC, ABCA1, ABCC4, ABCG1, ACKR3, ACOT9, ADAP2, ADAT1, ADCY2, ADORA3, ADRB2, AHNAK2, ALDH1L1, ALG8, ANKRD11, ARHGAP10, ARPP19, ASPA, ASPH, ATF3, ATG2A, ATP1A2, ATP6V1C1, ATP6V1D, ATP8B1,
AUP1, BAD, BAG1, BCL3, BECN1, BEX3, BHLHE41, BMP2, C1QA, C1QB, CA9, CCL20, CCN3, CD163, CDKN2A, CFB, CGA, CHL1, CHMP4A, CIAPIN1, CLEC2B, CLNS1A, CNDP2, COG7, COL7A1,
COL9A1, CP, CPE, CPS1, CSRP1, CSRP2, CTSL, CTTN, CX3CR1, CXCL14, CXCL8, CYP24A1, DDIT3, DECR1, DENR, DNAJB6, DOK5, DROSHA, EIF1AY, EIF5, ELN, ENO2, F3, FAM107A, FAM162A,
FBN2, FCGBP, FOSB, GADD45A, GALNT14, GCLC, GFOD1, GGH, GLYAT, GNG11, GOLGB1, GPER1, GPNMB, GPR137B, GPX3, GRAMD2B, GTF2H3, HBEGF, HEY1, HLA-DMA, HMG20B, HMGCS1, HMOX1, HSPB8, HTR2B,
HTRA1, IDI1, IFI27, IFIT1, IFRD1, IFRD2, IGF1R, IL1A, IL1B, IL6R, IMPA1, INAVA, INPPL1, IPO7, ITGAV, ITGB4, ITM2A, ITPKB, JMJD6, KCNJ15, KDM3A, KDM5D, KLF10, KRT14, KRT17,
KRT6A, KRT81, LACTB2, LAMC2, LCN2, LGALS3BP, LGALS8, LIF, LIMK2, LSP1, LTBP1, LYN, LYPD1, LYPLA1, MAFB, MAFF, MAMLD1, MAST4, MATN2, MBP, MCAM, MCTP2, MEIS1, MICALL2, MMP10,
MN1, MOAP1, MRPS16, MRPS30, MTDH, MUC16, MXRA5, NAV2, NCOA2, NDRG1, NDUFS8, NDUFV1, NPC1, NPIPB3, NPR1, NSA2, OGA, OGDHL, OXA1L, P4HTM, PAQR6, PCDH9, PCP4, PDCD6, PFKFB3,
PFN2, PGGHG, PLEKHB1, PLTP, PLXDC1, PMP2, PNN, PPFIA1, PPP1R13B, PRKCQ, PTGS2, PTH2R, PTN, RABGGTB, RB1CC1, RBM34, RGS1, RGS16, RIDA, RPS4Y1, RRAGD, SCAND1, SCD, SCG2, SCG5,
SELENOP, SERPINB2, SERPINB6, SGCE, SH3BGR, SIK1, SKAP2, SKP1, SLC16A2, SLC25A46, SLC4A4, SLC6A8, SLC75A1, SLCO2B1, SLCO4C1, SMAD2, SNX7, SPART, SPATA20, SPATS2L, SPINK1, SPP1, ST3GAL1, STAB1, STK10,
SYNDIG1, TESC, TFPI2, TGFB3, TIMP4, TMEM135, TNFAIP2, TNS3, TOX, TPBG, TSC22D3, TSPAN3, TXNDC9, UPK1B, UPP1, UQCRB, VEGFA, WT1, YIPF6, ZIC1, ZNF160, ZNF394, ZNF721
